Gene set: SMIM13
Species: Homo sapiens
Database: Harmonizome dataset CM4AI KOLF21J CRISPRi Gene Perturbation Atlas
Description: small integral membrane protein 13 (NCBI Entrez Gene Database, 221710)
Set type: gene perturbation
Association: gene-gene perturbation associations by differential expression of gene A following perturbation of gene B
Measurement: gene expression by RNA-seq

Increased expression (263):
CARD18, OSR2, SKOR2, GJB1, UCP1, PAX2, PAX3, PAX6, COL8A2, TCHHL1, ADH1A, SLC25A41, UNC13C, SOX17, CDH5, USP26, MS4A4E, GPR55, IZUMO3, SCN2B, OR4F17, GFRA3, ZNF467, TM4SF1, NEU4,
MFAP5, C8orf74, OR5V1, AVP, AIPL1, MYL5, NMUR2, RTP3, ABCA4, GPAT2, GAD2, TMEM82, MS4A15, PTGER2, PLXNB3, ADAD2, PECAM1, ARSF, ANKRD34A, STRA8, TRPV5, SFTPB, TPSD1, F7, ARSH,
SLC6A3, LOC124901449, OTOS, SATB2, ACER1, OTOR, FRG2C, CEACAM8, ASB9, DYNLRB2, ABCA8, OSTN, PHF24, STING1, TMEM275, CATSPERH, OR9H1, OR2I1, KIF1C-AS1, MUCL3, DNAAF6, CATSPERZ, SPDYE9, VXN, RTL9,
NDP, SDR16C5, VSX2, PCDHB11, SLC22A11, MEP1A, NRN1, KLHL35, UPK3A, INHBB, PDE6A, MYO7B, CCR6, OLAH, ZNF575, UBTFL1, LRRC71, SAMD15, OPN5, PGA5, C9, SASH3, SLC12A3, MYOG, KLRF2,
TNFRSF13B, WFDC5, KRT17, RRH, TEKT1, DHRS7C, AGR3, CHSY1, KLK11, FBXO40, MC5R, PRPH, ABCB1, POTEF, CHRM1, CLCA2, WFDC10A, NGB, PCDHGA3, GOLGA6D, VNN1, AQP9, HMGCS2, AKNAD1, EFCAB9,
ERICH6, KCNF1, CPA2, P2RX1, KCNK9, FNDC8, TBXA2R, RSPH10B, APOH, HTR1B, LAMP3, INSM1, SLITRK1, DEFB123, NKX6-2, MYADML2, HPGDS, MAGEC3, LAMB4, LMX1B, MRGPRX2, FKBP1C, CNGB1, SLC17A6, SLC18A1,
ZEB2, SGCA, CLEC1B, OXER1, SLC38A6, PPP1R3A, CSF3R, IL10RA, IGDCC4, BIN2, DAW1, ZBED6, MMEL1, CCNI2, ANXA8, IFITM10, PHACTR3, AEN, KLHL31, SLC25A32, CCDC167, TSHZ1, CNTLN, RAB5C, CNTROB,
CNNM1, GINS4, TAF2, DGKE, IRF7, COG5, PGBD5, FBXL2, ZNF569, PRRC1, INPP5F, DNAJC1, TOP3B, DPP6, STS, RHCE, MACF1, MUC17, DUSP10, COL10A1, BMP7, TENT2, RHOD, SMIM41, HPN,
LYAR, SLC2A7, SMIM17, ADRB1, LRRC73, VCX3A, KRABD4, MOG, PKIG, TYRO3, USP9X, SEC23A, USP47, SLC26A5, HDGFL3, KY, MYH2, GRM6, SMIM47, GNRH1, MYC, RTBDN, PCDHGC3, PFAS, HPX,
TAS2R31, FLII, PYDC1, TFE3, GAREM1, MAP4, SOCS3, DNAJA2, HTR1D, TRIM54, NABP1, SH3RF2, CYP2B6, NGRN, SUPT4H1, TTLL6, CLIC4, SORBS2, MFSD8, PPM1K, CEP290, SPATA12, BIVM, ASRGL1, SORBS1,
DESI2, ALDH4A1, SLC15A3, RIGI, TIA1, INTS6, MTERF1, EDIL3, TSGA10, PEAR1, CCDC93, CD101, CIRBP

Decreased expression (111):
DNAH12, ZNF22, C17orf78, ZBTB42, CBFA2T3, DCHS2, TP53RK, GIP, RP1L1, PRDM1, IGFBP7, IGSF22, NUDT18, CACNG2, GC, TWIST1, FZD1, EBI3, ITPKA, C10orf90, ANKS4B, ADRB3, MX2, CFAP52, BCL2L15,
RIPPLY2, OR2A1, CACNA1I, FOLR1, EGR2, ASIC4, EPCIP, MOK, MRPL53, RPL14, GPNMB, TINCR, PITHD1, ZNF554, DDIT4, TRIP10, SPATS2, CASKIN1, OGFOD2, COG8, TIAL1, YWHAQ, FGD6, DENND2B, CCDC34,
DORIP1, RPN1, ARF1, MTX1, NUDT12, MAP4K2, MAOB, METTL9, TP53INP2, MSANTD3, LOXHD1, TRAPPC4, CD74, TENM4, DAZAP2, STYK1, H4C11, PHC3, IL15RA, TUBGCP4, MMAA, SDR42E1, MORN2, LGALS7B, SHD,
PDLIM2, ANGPTL7, PROB1, ENPEP, GNG7, IFIH1, TRAPPC9, PDZD11, TLCD4, KNTC1, EDEM2, USP15, OR52A1, POGLUT1, ZFAND2B, C2CD4D, CDH26, PATJ, DGLUCY, PTGES3L, PNMA1, JPT2, PLAAT5, AP2A1, RFC4,
ZNF169, SLC38A5, RPL10A, RBM44, VCL, PKN2, FTCD, AFG2A, THOC5, ONECUT1, BOP1
